Organism: Homo sapiens
Source: Harmonizome dataset LINCS L1000 CMAP Chemical Perturbation Consensus Signatures
Set type: small molecule perturbation
Association: gene-small molecule associations by differential expression of gene following small molecule perturbation
Measurement: gene expression by L1000 assay

Increased expression (1):
MLLT11

Gene set: MLN-9708
